# H2BC11

Organism: Homo sapiens
Source: CM4AI KOLF21J CRISPRi Gene Perturbation Atlas, Harmonizome

Up-regulated genes (298):
GOLGA6L7, ZNF407, GNRHR, NR1I3, TP53TG5, MEIKIN, OPTC, ACTL8, GABRG1, OLFM4, MGP, MMP3, DNASE1L2, TOP1, CCDC66, CYP26C1, DNAAF1, ANKRD53, NOTCH2NLB, TRPA1, NPY, DRC1, ZFAND5, DTX2, SMIM31,
P2RY2, C17orf114, AVP, FKRP, YPEL4, MS4A4E, COXFA4L3, CARD6, GSC, SLC22A7, CD177, PTH1R, PLRG1, NCR1, SMIM28, ZNF804B, MCM8, CCM2L, LIPC, ELFN1, EEA1, ST6GALNAC2, OR56B1, TSKS, NMRK1,
RGL4, MAGEB2, SFN, IRF4, TMEM270, GSTT2B, AZGP1, AK8, SLC23A3, ICAM5, IL12A, IDH1, RMND5A, TERB1, PPP2CA, CNTFR, CFAP276, HMGCLL1, C12orf76, GDF6, SLC22A24, SPAG8, GABRG3, ADPRH, TMEM198,
SLC9B1, IL15RA, ASPA, FCER1G, GPR12, BMX, CASQ2, GLRB, FAM186A, ECM1, LRRC10B, SLC37A2, VTN, MARK1, HHATL, EGR4, AKAP14, TTBK1, MRGPRF, ZC3HAV1L, DCLK3, IL40, HAMP, IFT27, VWC2L,
SLC2A2, DUOX2, CALHM3, CCDC13, ROPN1B, SLC38A8, ZNF703, FNDC7, DQX1, C2CD4A, CD48, ZNF324B, HNF1A, TRIM63, OR2B6, IGFL3, VXN, MFAP5, BPIFC, SBK3, KCNF1, ZNF396, SLC35D3, SOAT1, C11orf16,
PAK1IP1, POLI, CYP2A13, SLC25A28, CSDC2, GPR55, NYX, FAM161B, ALOXE3, FNDC9, BIRC6, ERO1B, KRT86, ZNF627, OR2AT4, JSRP1, RHEX, C8orf48, HRG, LRRC72, TYRP1, DNMT3L, RUFY4, CFC1, ZNF761,
SLC14A1, DOLPP1, CRH, TNS1, TPTE2, ATP8B3, GPR22, C11orf96, CIMIP1, REN, SCN10A, SIX3, KLF4, ACAD10, EVPLL, TRPT1, MST1, GADL1, SMIM43, MEI1, TEKT2, CLCNKB, H2BW1, PYCR3, ART1,
NEU4, CACNA1F, PTGER3, EXD1, IFITM10, NUDT6, APC2, MRPL53, KCTD14, TSPAN16, YIPF7, AGT, BIN2, SNPH, SAMD15, ZNF883, PCDHB14, SPATA31G1, APOF, BANF2, PNPLA1, NGB, SQOR, ODAD1, CEP85L,
ZCWPW2, SIM1, SP100, TSHZ1, MAGEA2, HBP1, NPNT, DAW1, DYNAP, MMRN2, ZIC4, BCAS3, CYSRT1, THOC2, INHA, TMEM139, LMX1A, C11orf87, GAD1, TARBP1, LAMB4, TDRD1, RSPO1, CXCL1, TICAM1,
IL12B, TNS2, SLC52A2, HBZ, CCN2, RALB, NAA11, OPN1SW, AKAP12, HRH1, ETNPPL, OPRK1, TREH, SH3TC1, KLK8, MDFIC2, EXPH5, SPOCK2, PDC, NEK5, SLC16A12, NPM2, TLR6, SLC10A6, SYT15,
WDR31, WDR83OS, SLC39A12, SCNN1D, GCNT3, OR52E5, PAOX, MUSTN1, PGK1, CYP2A7, BTNL9, GLIPR1L2, FLCN, VIT, UNC93A, ADAM29, SPTY2D1, HDDC3, NT5C3A, ADAM2, NEIL3, MOGAT1, GOLGB1, RAG2, LY6K,
TAAR2, BCO1, LAS1L, EHF, TLR5, VAMP5, CXCL3, SDC1, ISL1, CD2AP, PTPA, GLYATL1B, FMO3, NCR3LG1, HGD, XAF1, GOLGA8K, NR2F2, SLC10A5, SERTM2, LOC122539214, ANXA2R, KCTD6
